Gene list: CA-25-LR28_1uM
Species: Homo sapiens
Database: Harmonizome dataset NIBR DRUG-seq U2OS MoA Box Gene Expression Profiles
Description: Dose=1uM, Ramipril, Angiotensin-I Converting Enzyme (ACE) Inhibitors targeting ACE (Novartis, 5362129)
Link: https://pubchem.ncbi.nlm.nih.gov/compound/5362129
Set type: drug perturbation
Association: gene-drug perturbation associations by differential expression of gene following drug perturbation
Measurement: gene expression by RNA-seq

Increased expression (16):
- MYL6 (myosin light chain 6)
- MYL2 (myosin light chain 2)
- NPC2 (NPC intracellular cholesterol transporter 2)
- TRAP1 (TNF receptor associated protein 1)
- RPS3 (ribosomal protein S3)
- RBM8A (RNA binding motif protein 8A)
- TNNI3 (troponin I3, cardiac type)
- CRYAB (crystallin alpha B)
- TMEM160 (transmembrane protein 160)
- HSD17B10 (hydroxysteroid 17-beta dehydrogenase 10)
- HDAC5 (histone deacetylase 5)
- UFD1 (ubiquitin recognition factor in ER associated degradation 1)
- RBP1 (retinol binding protein 1)
- NKD2 (NKD inhibitor of Wnt signaling pathway 2)
- LSM7 (LSM7 homolog, U6 small nuclear RNA and mRNA degradation associated)
- FAU (FAU ubiquitin like and ribosomal protein S30 fusion)

Decreased expression (13):
- AFMID (arylformamidase)
- BMS1 (BMS1 ribosome biogenesis factor)
- RNPS1 (RNA binding protein with serine rich domain 1)
- GNAL (G protein subunit alpha L)
- COL1A1 (collagen type I alpha 1 chain)
- RNF220 (ring finger protein 220)
- FOXK1 (forkhead box K1)
- HNRNPA2B1 (heterogeneous nuclear ribonucleoprotein A2/B1)
- EPHB6 (EPH receptor B6)
- DPYSL2 (dihydropyrimidinase like 2)
- TMEM33 (transmembrane protein 33)
- TMED9 (transmembrane p24 trafficking protein 9)
- SUDS3 (SIN3A corepressor complex component SDS3)
